Gene set: Gemfibrozil_NCI-H2030
Species: Homo sapiens
Database: Harmonizome dataset Tahoe Therapeutics Tahoe 100M Perturbation Atlas
Description: Gemfibrozil perturbation in NCI-H2030 cell line (Tahoe Therapeutics)
Set type: drug perturbation
Association: gene-drug perturbation associations by differential expression of gene following drug perturbation
Measurement: gene expression by RNA-seq

Increased expression (100):
PM20D1, HSP90AB1, TM4SF1, HSP90AA1, SLC38A2, HNRNPA2B1, KYNU, AKAP12, ASPH, DSCAM, FAM107B, TBC1D8, ZSWIM6, SMOC1, TOP1, TPM3, HIVEP2, GRAMD1B, APLP2, HSPA5, PRKDC, ELL2, HSP90B1, MYH9, UBR5,
WWOX, AP2B1, NR4A2, BNIP3L, NAP1L1, CNOT1, DNAJC5, ZFAND3, DYNC1H1, INTS6, UBC, NIPBL, HERC4, MYOF, CUL3, CYP24A1, COPA, EEF1A1, TRA2A, SPAG9, PDLIM5, BRD2, EIF3A, VCL, RPS4Y1,
MACF1, PPP1R15A, EIF4G2, MED13, GOLGB1, PRRC2C, KIF5B, SON, RPL26, NPM1, CTNNA1, LDHA, TAF15, RPL23, WAC, NFAT5, CTNND1, BIRC6, ACTR2, ZNF644, CRIM1, FUS, GLS2, HNRNPC, ACTG1,
SPTBN1, GBE1, CSNK1A1, DDX5, TASOR2, GDI2, GOLGA4, RRM2, RBM39, HECTD1, LRPPRC, VMP1, SMAD2, CSDE1, IER3, CHD1, SYNRG, PSME4, RPS8, XRCC6, PRELID2, BMP6, ATF6, TOP2A, RB1CC1

Decreased expression (100):
ERO1A ROBO2 GAPDH VIM IGFBP3 MT2A IGF2 TMSB10 PYGL THSD4 FTH1 S100A6 TXNRD1 TPM4 PITPNC1 SERPINE2 BABAM2 FLNB OSMR AK1 FGB KCNMA1 TTC28 BICC1 RPL35A
EIF1 RPS6 CD99 FNDC3B NAV3 RPS27 HDAC9 FOS DHRSX SHANK2 SCD CAMK1D ZMYND8 PDIA3 PTMA SEMA3A MTHFD1L MAP1B NEGR1 BMPR2 LAMB1 RPS19 CMIP NPC1 HMGA2
RAD51B IGFBP4 DENND5B GLIS3 NEBL CITED2 PCED1B MAP3K20 CDH4 CXCL8 TPD52 LOC112694756 HLA-B RIN2 RPL36 RPS21 EGR1 CSGALNACT1 MAP3K5 COXFA4L3 PATJ EFNA5 TNS3 HSPB1 PPDPF
PARD3 YWHAZ RPS14 BHLHE40 HMGCS1 MAP1LC3B GPRC5A KPNB1 SOX4 ARHGEF28 SEMA4B ARID2 SLC2A3 P4HB NAALADL2 FDPS CA2 SREBF2 PHKB KIFC3 AGAP1 TMOD3 SLC38A1 MLLT10 SERF2
